# CRCGN015_MCF10A.TP53.M_24H:C22

Organism: Homo sapiens
Source: Harmonizome dataset Carcinogenome Chemical Perturbation Carcinogenicity Signatures
Set type: small molecule perturbation
Association: gene-small molecule perturbation associations by differential expression of gene following small molecule perturbation
Measurement: gene expression by L1000 assay

vorinostat 10.0 um perturbation at 24 h in MCF10A.TP53.M (Carcinogenome)

Increased expression (1000):
PRAF2, POLD4, RAP1GAP, DNAJB2, FOXO4, GAA, NUCB2, ALDOC, CEMIP2, WFS1, DYRK3, RBKS, TMEM50A, CGRRF1, CXCR4, BNIP3L, KIF5C, SSBP2, AAMDC, COMP, HMOX1, PTPN1, CDPF1, HBA1, SNAP29,
ISG15, ARHGEF18, RAB3A, APBB2, MKNK1, GABARAPL2, CLBA1, CSRNP2, INSIG1, TUBB2B, PDE6D, LGMN, COL11A1, TUBB4A, ST3GAL5, TIMP2, SPANXB1, PKIG, FGFR4, UNC5B, CDK5, STAT1, VPS8, VAT1, DNAJB1,
GCC1, ATF3, ID2, SERPINE1, GDI1, IGF2R, FBXO2, WDTC1, SPSB3, HCFC1R1, RMC1, HBB, ACAD10, NIT1, CLEC16A, SNTA1, HDAC5, CASP9, PGPEP1, MOSPD3, ZFP36, ATP1B1, CALCOCO1, APBB1, CNPY4,
TESK2, ATG2A, SLC67A1, DNAH3, FXYD7, OCEL1, NXPH4, ATP6V1E1, DCUN1D2, KLK1, MRNIP, PIEZO2, GNAI2, FYN, ABCG1, UBE2L6, ROGDI, ZMAT5, WBP1L, GPR37L1, MAST3, HECTD3, ACOT13, GTF2B, RASL11B,
GPC1, SNCG, RAD17, ENAH, IZUMO4, TTLL1, RING1, CHIC2, RAB6B, WDR19, SRP14, TRAK2, CD55, DKKL1, TGFB2, ABCA7, GNAI1, SERPINA5, NME7, TM7SF2, NIPSNAP1, YIPF1, SPATA2L, IGFBP3, TMEM59L,
PDZD7, ZNF277, MMP24OS, MAOB, GNAZ, MAPK8IP2, PPP2R5B, BBS1, GOLGA7, STX12, DDTL, APLP1, GAGE8, CEP131, ADGRL1, GOLGB1, TRIM62, IFI6, SPG11, AGER, S100A4, SDF2, SLC25A44, PRSS23, PI4KA,
CCS, LZTR1, TUT1, IFT20, SHARPIN, SFXN3, LDHC, LCMT1, NANOS3, IDUA, TUBG2, SENP2, WFDC1, YPEL5, SARAF, GPR137B, CYB5R3, ZBTB22, CRX, GALT, STAT3, NFIL3, GLRX, PBXIP1, GMCL1,
ADRA2B, ETNK2, WIPI1, ATOSB, TPST2, APBB3, GSTA1, ABHD6, CLDND1, UFD1, SLC7A7, LOC102723713, ARHGAP29, GPATCH2L, PHC1, NOCT, KIF3C, ABCD3, SBDS, LHPP, KIAA0040, BMPR2, CLDN9, RPS6KC1, EFHC1,
ZKSCAN5, CMTR1, PRCP, RAB4B, FNDC4, CKB, CLTCL1, RSU1, ESS2, RTF2, NDRG3, SNAP23, FIG4, MARCHF2, GABARAPL1, PHKG2, POLR2J3, GSTA3, NEDD9, SPANXA1, DFFA, CIB2, TRIM45, RUNX1, MAPKAPK2,
NDOR1, PCDH17, DGAT1, SUGCT, GPATCH8, MCOLN1, SERPINI1, NISCH, INSR, EPB41L2, NXF2B, KIFAP3, LIG4, LMF1, DNM1, HMBOX1, GAL3ST4, DNAL4, INHA, EDIL3, PHF20L1, GCC2, P4HA2, NGFR, CST4,
WDR47, NR0B2, KDM6B, TANC2, SYNPO, RAB17, TRIM23, PIK3R3, CYB5R5, RASGRP2, EPPK1, CARMIL1, KIF3B, PTPRT, CYB5R1, ANO10, APH1B, TMEM184B, MAP1LC3B, N4BP3, CD101, CDK19, EXTL2, NFKBIL1, DGCR2,
AGBL5, SETD3, JUND, LMTK1, SGCE, MSI1, LRPAP1, MGST3, MMD, WDR26, SDK2, STX1A, H2AC6, CHMP5, GSDMB, KLHL26, DOK7, NR4A3, ASAP3, STX5, ARHGAP33, GNG7, VIPAS39, EPHX1, RFPL3,
UBTD1, STXBP1, SLC25A20, HSD3B2, JCAD, DHX40, TSPAN15, AKTIP, PALM, ELOB, MAGEC1, CDC45, ZNF394, YPEL1, UBE4A, COG4, SPTBN5, WDR44, SHC2, STUB1, KCTD17, CD3E, STX2, TM4SF20, UPK1A,
PCMT1, KLHDC10, YJU2B, WWC3, MAN2B1, ZNG1A, RRAGA, DGCR6L, GDAP2, BBS9, CRADD, SIN3B, SYP, CHMP1B, CYP17A1, PMP22, FDXR, SEMA3B, VIPR1, ALAD, NCK2, METRN, BEST1, CDKN1C, COL21A1,
PLAC1, ITM2C, DCTN1, KRT3, PALLD, PRX, HRH2, CBX4, DYNLT3, FAM107A, PAOX, AKR1A1, COL1A1, ATOX1, STX7, TRAFD1, FAM8A1, INKA2, HMG20B, COG2, GET1, ARL3, MYL9, TECPR2, IL11RA,
SKIC2, MYH10, SMYD3, TTLL3, RNF5, FAM114A1, EIF4A2, PZP, ARSA, IQSEC3, SYTL2, TMEM127, PLA2G15, NQO2, PCSK1N, NR4A2, ALS2CL, HEBP1, FGG, MPPED1, RAB8B, SLC22A17, ICE1, ELAVL3, APOA4,
ST8SIA4, ATP6V1D, MAPRE3, SMPD1, BACE2, INHBB, EIF4G3, TCEAL2, TP53BP1, ZNF281, TSG101, SLC28A1, ZER1, TKTL1, SLC19A3, ENO2, FOSL2, SSX2, PPFIA2, BPGM, SDC3, TRAPPC14, NLGN3, IFT88, HIF1A,
TBPL1, ADRA2C, GDF11, HINFP, AHCYL1, SHCBP1L, ACKR3, IFT57, GRN, NR4A1, HEATR6, IL1RAPL1, CAV2, LRRN2, ZNF444, PEG10, SEMA6A, COX7A2L, IQCC, POFUT2, GSTM3, ZNHIT1, MAPK1, EFNB1, PRSS2,
TMEM59, LMAN1L, GAMT, ATG101, USP20, FKBP1B, OSBPL9, ARID5B, GSTM4, SLC25A1, CEP104, HMGCL, ALDH6A1, TSHZ2, IFT52, DNMT3A, GLO1, TMPRSS15, NPTXR, CHST1, RTN3, NAA11, THTPA, PWWP3A, CDK11A,
RFX3, FOLH1, WASHC5, COLQ, NUDT2, PLAAT3, CRYZL1, PIGH, ICAM4, PLA2G2D, TRIM36, SSPN, HUNK, PFKFB3, RB1CC1, CEBPE, GBX1, CETN1, TMEM74B, FOS, TMPRSS5, PLA2G6, EVI5, ATG4B, LDLRAD4,
CSF1R, ACTR5, HAGH, SPAG4, OR2F1, CCDC68, MARK4, DMPK, FCHO1, ZSWIM8, TMEM53, APOB, SYN1, KLK14, ARL17B, PINK1, SLC35A1, MEAF6, PSEN2, SERINC5, SIK2, TM4SF4, UNC13A, CDK5RAP3, SH3BP4,
DLGAP4, TIPARP, CDIPT, ANXA9, CST2, SSTR3, GDF9, TRAPPC9, NDUFB7, RGPD1, KDM5B, TRIB1, EGLN3, CALU, TEX2, DGKD, FOSB, MC4R, KYAT1, PRAMEF12, KCNJ5, CYP21A2, EPB41L1, CCDC71, ABCD1,
C4BPB, FAM117A, PANK2, RNF122, FNBP1L, KCTD20, MAPK8IP1, BMP5, HTR3A, PKDREJ, LMCD1, TOR1B, IFT27, MXI1, SUPT4H1, SLC16A10, PCYOX1L, RNF103, PLPPR2, PAPSS1, SYNDIG1, CIRBP, FTSJ3, MAGEC2, COMMD9,
ADARB2, VPS11, NME3, DNAJC4, SLC31A2, CADM1, THEMIS2, GNA12, PDIA2, APOL2, ATP7B, CTSA, UCMA, H2BC21, ANOS1, KDR, CYP4F12, MAP3K3, TCTN1, JARID2, SH3PXD2A, ABCA2, ALDOB, DNM3, TEC,
PFKFB2, ADCYAP1, MFAP1, KCTD13, ADGRB2, SLC26A1, CTIF, ITFG1, TTLL10, FARP2, JAM3, HPSE, CLCN2, TUSC2, LMBR1L, CACFD1, CUTA, CRELD1, CDKN2B, ALX3, VSIG2, TENT4A, NCF2, OR10H1, SYF2,
SPSB1, DNAI1, SCNN1A, ZC4H2, DHX16, FMNL3, INPP5K, SERTAD3, RAP1A, RND1, HS2ST1, FRAT1, LGI2, SLC7A9, EBLN2, ZKSCAN1, VAMP1, TLE6, CANT1, CUL7, BTNL8, MKLN1, NDUFB5, GULP1, MAGEB2,
NOS1AP, AKAP4, ANXA10, TUFT1, CLUL1, PRSS21, SPECC1L, CRK, HSPA1A, RNF11, FGF4, SAMD14, NDNF, AMN, VASH1, ADAP2, ASMTL, GNL1, WHR1, TREM1, SLC36A1, RETREG1, NEK1, GCDH, SLC1A1,
TOR1AIP2, SERINC1, DNALI1, BET1L, SMIM29, TTC13, SPAM1, MC3R, DUSP10, TCFL5, MPC1, EIF3L, NPHP4, BSDC1, TRAPPC6A, ECHDC3, OPLAH, TMEM135, PIK3R4, FGF9, IFT54, FAM168A, SLC22A8, FAM90A1, MYL10,
KCNIP2, SMG7, CSRP1, DIABLO, CLDN5, SNPH, ABCB9, ARVCF, TCP11, KCND1, PSPN, PACS2, MFGE8, HIPK1, ZCWPW1, NFS1, NGB, SLC34A1, SRGAP2, BRD9, ALKBH1, PCDH12, IL25, HAL, G6PC2,
TPPP, SALL2, TRIM24, HSPA12A, CYP46A1, HCN2, PHF1, TSNAXIP1, TNRC6B, CCDC92, SCUBE2, VWA1, AMPD2, GID4, ATP2B1, VAMP7, SSX3, PLXNB3, WHRN, TTLL7, SUPT3H, PRAME, P2RX3, ZFAND3, CLDN6,
DDA1, KDM5A, PCBP3, GCAT, MAPRE2, PRSS50, NKIRAS2, EPHB6, RNF34, COL5A1, SLC35E2B, PHF21A, GRPR, LDHD, CTBS, HSD17B8, KIAA0513, POLG2, HADHB, MKRN3, NTSR1, BCL2L13, LRRC37A3, IRF7, ALOX5,
ITIH4, TSPY2, DUSP14, MAPK3, KCNMB4, PLEKHO2, HABP4, PCK2, IL9R, AGO1, ACAA1, ACTL8, TSC2, OSBPL2, NELFE, BIRC7, SNAI1, TNFSF9, HSF2BP, MEP1B, OPTN, AKR7A3, APOC3, OXT, PSMD4,
TTBK2, SFRP5, OR10H3, ZNRF4, DAAM2, SMARCD3, HECTD4, CALCOCO2, PPOX, CYP4B1, STYXL1, SUSD4, CTNNBIP1, PCDHGA9, PIP5K1C, APOH, VPS39, DOCK4, CHST5, LSM14B, SRCAP, CACNG2, DLX4, BCAS4, L1CAM,
SLC7A10, COG5, RRAGD, KATNIP, FUCA1, PGAP6, SLC9A1, BTG1, CST5, ALDH2, PSMA5, USB1, SEC14L5, AKAP3, MEF2D, FKBPL, OR3A2, LRCH3, CYP11B2, PCDH1, RASAL1, KCNK3, MTMR14, SYT12, KIF1A,
SPIN2A, OTOR, TFDP2, ZNF331, LOC107986346, TBXA2R, SH3GL3, WNT6, PPP1R16B, EMX1, FTO, PRDM12, TRIM15, PACC1, CCNJL, ERCC4, TMUB2, MICU1, CST8, CIDEC, GNB5, NOSIP, SLC9A5, DLX2, ADA,
TMEM184C, LRIG2, P2RX1, TRIM33, CLMN, EXTL1, FKBP6, CASKIN2, ZNRD2, SEMA4F, PIN4, P3H1, PPP1R11, MSH5, CCDC87, TOM1L2, RIGI, FAM131A, PACS1, CFAP69, VPS13B, ATMIN, PTP4A3, SECISBP2L, PRR36,
ABCA1, MAT1A, EFCAB14, IFT81, SEPTIN6, PRSS58, KIDINS220, SNN, MAPK8IP3, CRBN, HOXB1, AFF3, TRPM1, ZFP91, ADIPOR1, OBP2A, CRIP2, CDHR2, KIF17, TSTD1, HBP1, ZBTB40, ZNF212, MARF1, DNAJB9,
TOLLIP, DMAP1, PEX16, MAGEA8, PGK2, STN1, RALGAPB, CHGA, COLGALT2, KCNH2, PSORS1C1, MMP23B, PNPLA3, PPFIA3, CLCN7, MACIR, BMP3, KIF5A, SH2B3, RUBCN, PKD1, VCY1B, GDPD5, VNN1, GP2,
OTUB2, SEC22B, HTR6, CTF1, MIDEAS, MC1R, AADAC, ABLIM3, GIGYF2, GALNS, DSTN, BAG6, TMEM134, PIK3C3, STUM, GON4L, ACBD4, SLC6A8, EXOC2, TUG1, LEPROTL1, JUN, RAB11FIP1, PTTG1IP, IQSEC2,
IRF9, PEX19, WDR45B, ARHGDIG, SH3BP5, PPP1R10, BACH2, SPRING1, ANKRD11, EPAS1, CATSPER2, THBD, TOP6BL, DCAF13, CA6, ATPAF2, DLL3, UBXN1, PLCG2, ARMCX2, ADAMTS12, CTAG2, SIPA1, NAB2, ZCCHC24

Decreased expression (1000):
DLGAP5 PSMB8 PCNA CCNA2 DCK BASP1 C1QBP FOXM1 MAD2L1 TMEM109 NUP85 KRT14 RPIA KIF4A NCAPH CDC25B HMGB2 CDC20 HMMR PRC1 KIF14 KIF11 POLE2 TOP2A PLK1
KIF20A UBE2C ANKRD10 FABP5 CCNB2 PCBD1 ASPM SUV39H1 KEAP1 CDK1 CDK4 ADI1 MCM3 MYC TTK MYBL2 SPAG7 DERA BIRC5 TCERG1 AURKA TPX2 TM9SF3 CEP55 DCTD
SPDL1 TEX10 LBR TUBB6 ATF5 MRPL12 SLC5A6 TACC3 SYNE2 ZWINT MSN MELK HSPA8 HJURP CNDP2 MAK16 DNAJC9 NSMAF MSRA CLN6 DEPDC1 TP53 LMNB1 CENPA EZH2
CDCA8 DEK HSPD1 POLA2 VRK1 DBF4 SPC25 MRPS2 PBK STAP2 CD81 NDC80 ECT2 TSEN2 GLOD4 CDCA3 STMN1 ACOD1 SQOR PGM1 NUSAP1 RACGAP1 FOSL1 ISOC1 FBXO5
MCM5 METTL1 HOXA10 CKS1B SORBS3 PFN1 LDHB HMGB1 MRPS7 CHEK1 NEK2 TLCD3A KIF23 ADH5 MKI67 SNRPA TRIP13 NCAPG2 SRMS RPN1 HNRNPM ABCE1 IARS1 GINS2 MCRS1
ANP32B MRPL3 PIMREG HNRNPAB NEIL3 IRAK1 NFKBIA KIF15 PUF60 MLLT11 EXOSC8 SMAGP CHEK2 PMF1-BGLAP FANCI PSMG1 NAT10 BLCAP ELOVL6 FASN FXN IGFBP6 YEATS4 H2AZ1 HNRNPA2B1
PUS1 NOP16 HMGN2 BAZ1A TDP1 SPRY2 FEN1 LPGAT1 NMI SRSF2 FPGS TMPO MCM9 SYPL1 CDCA4 SHCBP1 CDT1 MRTO4 ZBTB35 SMC4 BORA HOXA10-HOXA9 PARP2 PALB2 EIF5
MCM7 GAR1 CKS2 TIMM9 CBR3 DONSON YKT6 RXYLT1 PCF11 WDR12 NOL8 NIP7 ANAPC1 CENPN CDKN3 KRT5 SNRPA1 CD320 EFHD2 STAT6 GINS3 GINS1 ANXA1 TIPIN KIF18A
TROAP RFC3 DKC1 GTSE1 CCT7 BANF1 ANXA7 PCLAF TFDP1 ANP32E VBP1 HSPB1 NME1 NFKB1 PTGES3 PTTG1 PUM3 SRSF3 NIT2 MICALL1 PSMB6 CENPU UCHL5 PCCB MORC3
NDC1 PLOD3 MGST2 PIH1D1 PPP2R1A RCC1L MAPK13 PSMC6 BRIX1 TK1 PFAS PPP1R14B FGFBP1 MTHFD2 WDR74 CCNF H2AX NETO2 ERCC6L HSPE1 NOC3L NUCKS1 SNRPB HEATR1 DCLRE1A
LRIG1 CASP3 KIF18B PRPF38B GEMIN4 SLC25A2 CKAP2 TIMM13 PPP3CC SLC35B1 CBFB RBM14-RBM4 CCNB1 WDR43 CEBPD SDAD1 ZC3H4 CSK CENPE CTSL RBMX KRT6A PSMD14 DDX39A SLC39A1
SNRPE TSPAN4 DAZAP1 PRMT1 SKA1 DCPS DNMT1 INPP1 RAN ESRP2 IRX4 RNPS1 RAB33B SNX5 POMK CENPM BCS1L CLPX SPTLC1 USP1 RRM2 WDR82 TRIM28 HNRNPH3 SRSF7
AKAP8 PPP1R8 STAG2 MRPL58 NAE1 DTYMK C2CD5 ELAC2 CCDC59 PPRC1 RYR1 EEF1AKMT3 OIP5 DDX28 BRCA1 TUBGCP4 MANEA U2SURP SYNCRIP CCDC86 LSM5 ARHGAP11A AHSA1 ASF1B FLOT2
EIF4E SREK1 CPNE3 CCT4 KPNA2 CCT8 XPO1 PRPS2 ZWILCH SPRR1A RMI1 HNRNPF ITGAE PA2G4 HPRT1 RPAP3 SENP6 GYG1 CTPS2 GTPBP6 NUP107 SMPD4 UBE2S HNRNPD DDX56
MARCHF7 SNRPG GALE GRWD1 MACROH2A2 SOAT2 RAPGEFL1 ZNF282 CAPN15 ARFGAP2 MRPS16 UMPS PUS7L ASCC3 ASPSCR1 PRDX4 IPO4 PLSCR3 NCAPG NSD2 NME4 NUP62 POLE3 MRPL15 ZBTB38
ST14 DCAF17 RRS1 YAF2 HNRNPA3 PLK4 TMED3 CTDNEP1 SAE1 CTPS1 MAP3K6 SUCLG2 TIMCC SF3B3 RFC2 PMS1 ZNF146 AIMP2 SNRNP40 RPL39L HDGFL3 CSE1L CDK6 NHP2 CCT3
HNRNPK REV1 FERMT1 TCOF1 GGH DNAJC5 IMP4 UGGT1 BMAL2 PARPBP TRMT5 PLP2 WDR18 SESN1 IFRD2 DPH2 MTHFD1 DSG3 CBLL1 MAPKAP1 TUBGCP3 COTL1 ZNF551 MCM6 PMPCA
PSMA3 SLC35F2 SPINK5 TRA2B CDK2AP1 ALDH3A1 MCM10 CDC6 FAM216A GNL3 HMGB3 FAM149A DDX54 BCLAF1 SPRR3 SLK RRM1 GALNT12 HEATR3 NUP54 TXNDC5 GSTM5 FIRRM POLR3E RFC5
REXO4 PTMA POLR2D S100A2 TIMELESS HOXA7 SNRPF SLC3A2 DSN1 ARL6IP1 ELP5 HNRNPDL POLK ITPA RPP25 YARS2 PHF2 SPAG5 SPRR1B SMNDC1 DNAJC15 APOBEC3A_B HSPBP1 LRRC31 TMEM243
RAD23B ARHGDIB SP3 GPSM2 UBXN8 MZT2B TMEM267 PUS7 BARD1 NUDT15 MRPL39 PSMD8 CTAGE8 MIS18A MOGAT1 HMGCR NNT PDSS1 CASC3 PSMA4 PTPN20 NPM3 MRPL9 DTL REPIN1
BATF3 MRPL23 PHF11 ACOT9 MYH2 MTERF3 POLD1 GGCT ARPC1B HLF AIMP1 TOR3A CLUH CCT2 ERH MSL2 PAICS CCNO ENTR1 ATAD2 BUB1 TOMM40 TPBG CAB39 CYCS
SMYD5 GART POLR1G NLRP4 COQ2 LOC128966597 DDIT4 PIR IFI16 CBX5 C1GALT1C1 DDB2 PTBP1 GEMIN2 ECPAS RCC1 SPRR2B HAUS4 TRAP1 CYREN HNRNPR FBL TMED1 TUBGCP5 RAB25
NEDD4 ADCY7 EXOSC5 AURKB SEC61A1 TSPAN14 SERPINB13 SERPINH1 TPK1 RAB27A ACOT2 RFX7 NOAZFP HSPH1 MRPL46 METTL8 PRMT5 ORC6 GFUS SIAH2 EXOSC9 SNUPN DBR1 CDC25A NOLC1
ZCCHC8 AUNIP CBX3 CSTA DDX18 RIOX2 MAPK1IP1L ENTPD6 CENPF PDF CCDC91 PSMD11 PCNT GALP TNIP2 CASP6 JADE2 YJU2 RRN3 TFAM ECHDC1 ABT1 GUF1 EIF4A1 CHN1
SPPL2A EOGT RANGRF CDKN1B PRPF8 DNAJC2 TMX1 GABRP MBNL1 REEP4 MRPL11 ARGLU1 ERAL1 SET ZNF207 TPD52L2 FASTKD2 RBL1 IPO7 ARPC5L SINHCAF IL1RN TBC1D2 CNOT9 SCRN1
KIFC1 TFB2M UBA2 MCM4 ARHGEF5 PYDC1 ENG TIMM44 EMC6 KLHL41 TTC27 CENPC SNRPD2 FHL2 HSP90AA1 WEE1 POLR1A MRM3 ENOPH1 CTCF SFRP1 PSMB10 DNA2 DPP3 SEH1L
FBXO17 TWF1 RPP30 THUMPD2 ERO1A STIL NUP88 ARAP2 GPHN KANK1 PROSER1 GADD45GIP1 SLN GABPA ARAF GPN1 PTPN13 PGAM4 NEMP1 RASSF1 NOL11 U2AF2 CSRP3 TEAD4 MRPL24
SSRP1 IPO5 TYMS ARTN DUS1L UTP20 IGFBP7 SLC7A1 PTER MTHFD2L NIBAN1 ZCCHC10 MRPS35 TMSB4X MYOT NDUFB2 SRPRB SETD1B TXNDC9 METTL4 DZIP1 CAPNS1 NUP37 UXT PDS5A
MLST8 YTHDF2 COL4A2 TMA16 TRMO EIF4H KLF2 OBI1 ZNF813 EMC8 ZMYND11 TMEM11 NR1D2 PLSCR1 TSR1 PTPN9 DPAGT1 NOP2 PPIH WSB2 SLC1A5 SMC5 FZD7 NOP14 CDC25C
SLF2 RAD51AP1 CRCT1 ANAPC10 LY6D FNBP4 RFWD3 SLC7A5 YARS1 EPCAM DUT TRMT11 ASXL2 RAD54B SLC75A1 BHLHE40 FAT2 POLE NT5E NCBP1 MRPS34 PAGR1 LOC102724594 HERC6 ING3
RBM39 HACD2 LSM2 TRDN KRT6B CLCA2 PYGL TMEM38B DNM1L NME2 PSRC1 TVP23B GSAP KARS1 PARVB NDUFAF4 STARD7 TMEM43 CCT6A PGRMC1 ZNF274 MTPAP HAUS7 MANSC1 UCK2
DNTTIP2 CCNC AIFM1 HSPA14 TNIP1 THOC1 HMGA2 IPCEF1 NUP205 PMEPA1 KAT5 TRIP6 CUTC CACYBP IRF2 ATAD2B ALCAM GTPBP8 TLK1 ARHGDIA APOBEC3C PTPN3 ADAMTS3 LAD1 CYP27B1
MYL1 MYL2 BUB3 PSMD7 TSKU HMGCS1 TASOR IFITM3 ALG5 CTSC CPSF6 SLC25A13 SLC39A4 RIPOR1 TMEM185B CHAF1B DARS1 CDC123 CKAP5 HMGN1 RNPEP PACSIN3 MMADHC MOK TPM3
TMEM248 SUMF2 GTF3C3 SLCO4C1 ADCY8 NPM1 IVL ACTA1 BAG3 KRT13 CMPK1 SEPHS1 PSTPIP2 PHOSPHO2-KLHL23 NXT1 RBMS1 GALNT11 QTRT1 TXLNA SERPINB2 MAT2B CUL1 MPZL2 NAA15 PYROXD1
ENOSF1 REXO2 GYS1 CAVIN2 TSPO AGMAT ABCC4 TTF1 NSMCE4A HSD17B12 SUPT16H ACKR1 TCEAL1 MBIP CCL19 FKBP11 RCN1 HNRNPA1 KANSL2 APPL1 COX6A2 TMED9 MRPL35 MAP3K5 TRIM22
UTP18 TTC19 DNPH1 MYBPC1 COX10 ERAP2 PRPF39 RIOX1 AVEN KRT16 URGCP MYDGF NELFCD CDKN2AIP NELFB TAF1A SLC2A4RG ZNF22 MCMBP RNF4 SELENOT RABEPK TATDN2 FUS NUP153
PPP2R2A CAND1 MPDU1 DSG2 KRR1 CNBP TSFM MRPL19 ENOX2 UPP1 LAMA2 STEAP3 TRIM68 TWNK MYH7 WDHD1 TTC31 FCGRT FAM111A MED24 MYL11 NFKBIB CDC42SE1 URM1 CSF2RB
KDM5D HSP90AB1 NUP42 MOB4 TOMM6 BAG2 ZNF451 PRPF19 UBR7 VDAC1 STX17 DPM2 PSMD5 CASQ2 EBNA1BP2 ASDURF TIMM23 LSM3 PRR16 PTBP3 TNNI2 PSMA1 MTIF2 FADD ERLIN1
TSPAN6 CDKN2C NUDT1 VCP RPL3L CKMT1A ILKAP PDCD5 DHFR GMPPB SLC27A2 PAXIP1 SPHK1 MEPCE GJB5 TGFBRAP1 SRSF4 ACTN2 OXCT1 NCK1 ANP32A TFPT FCER1A CLIP1 LSM7
AFG3L2 ZBTB6 INTS7 METTL16 ZNF148 DNAJB14 MAPKAPK5 SNRPB2 TEX30 DIMT1 EXO1 CLK4 NEK3 SLC25A5 TRAF1 SDHB TRMT13 MTCH2 EIF1AY IFNGR2 REV3L GALNT14 SPCS3 XPO6 UQCC1
